# ERBB3 knockdown 96h HCC515

Organism: Homo sapiens
Source: Enrichr library L1000 Kinase and GPCR Perturbations
Set type: genes differentially expressed after knockdown, knockout, mutation or overexpression of the named gene
Resource: https://clue.io/

Up-regulated or higher (300):
ABCB4 ABCF2 ACSL3 ADGRB3 ADGRE1 AGGF1 AHNAK ALDOC ALG5 ALG8 ANKMY1 ANKMY2 ANKRD26 ANO1 AP5Z1 AQP3 ARB2A ARFGAP1 ARHGAP24 ARHGEF12 ARK2N ARNT ASB7 ASTN1 ATP2A3
ATP2B3 AVPR1A BAZ2A BCL2 BPY2 C14ORF56 C14orf93 C5 CAMTA1 CAPN10 CARTPT CCDC186 CCDC22 CCNG2 CDC14A CDH6 CDK10 CEBPA CFAP46 CHRNA10 CIB2 CLIC5 CLUH CNOT3 COQ7
CORIN CPLANE2 CR1 CRHR1 CRK CYTIP DISC1 DNAH7 DNAJC15 DNAJC4 DNASE1L2 DOP1B DRICH1 DUSP3 DVL2 DYNC1I1 EDDM3A EFNA2 ELP3 ENG ENSA EPHA3 EPN1 ERCC2 ESR2
EXOC2 F11 F2 FAM131A FAM149B1 FETUB FGF12 FGFBP1 FHIP2B FLII FOXP3 FRAT1 FRMD4B GALNS GALNT7 GARNL3 GAS8-AS1 GATB GFM1 GLT8D2 GNAT3 GNGT1 GPR173 GPR3 GRTP1
GTF2I GUCY2D H2AC4 HCG4 HERC4 HIPK3 HMGCS1 HOXB1 HSD17B3 HSD17B7 HTT IFT20 IGF1R IKZF4 IL9R INO80D IQCK KAT2A KCNA10 KCNK15 KLHL24 KRT19P2 KRT34 KRTAP5-8 LAGE3
LGALSL LIG3 LIMA1 LIPA LMTK2 LOC100134713 LOC100287387 LOC100505960 LOC92249 LRRC32 LUZP1 MAGEA8 MAGEB4 MAL MAML3 MAP4 MAPK14 MAPK3 MAPK7 MASP1 MCF2 MCPH1 MEF2A METTL2B METTL9
MFGE8 MFSD6 MLLT10 MLNR MNMIP1 MORC1 MRTFA MTMR1 MVD NAP1L2 NCK2 NCLN NCOR2 NDC1 NDUFA5 NFATC1 NIPBL NMBR NOC4L NOCT NOD1 NOL10 NPDC1 NSUN5 NUP214
NYX OSBPL2 PCDHGA11 PDE3A PDE6H PGCKA1 PHB2 PIGN PIGP PILRB PKIG PLA2G2E PLD1 PLEKHA2 PML POLM POLR1C POLR2A POLR2J2 POU2F1 PPAT PPBPP2 PPEF2 PPFIA3 PPP1R13L
PPP1R3D PPP2R1A PPT2 PPY2P PRDX6 PRKACG PRKAR2A PRKX PROZ PRR3 PRSS1 PRY PSG11 PTRH2 RAB28 RAB40AL RAP2A RARS1 RARS2 RASAL2 RBMS2 RGS12 RHOB RNF187 RPL19
RPL7 RPS14 S100A2 SBNO2 SCAI SCAND2P SCN11A SCRIB SCRT1 SEL1L SENP6 SEPTIN11 SGCB SH2B1 SH3BP2 SIAH1 SIGLEC6 SIRT3 SLC25A6 SLC35F5 SLC4A8 SMIM8 SMYD2 SNAP25 SORCS3
SP2 SPAST SPATA1 SPINT1 SPRED2 SPTLC2 SRC SREBF2 SRPRA STARD5 STEAP4 SYK SYT2 TAF6 TAS2R14 TBC1D2 TBCE TBX2 TGFBR1 THAP9 TLR7 TLX2 TM9SF4 TMA16 TMA7
TMEM143 TRA2A TRAF4 TRGV5 TRIM15 TSLIG2 UBR5 ULBP1 VN1R1 VPS26C VPS39 WWC2 YIPF4 ZBTB33 ZKSCAN7 ZNF154 ZNF205-AS1 ZNF221 ZNF268 ZNF280D ZNF355P ZNF606 ZNF638 ZNF780B ZNF81

Down-regulated or lower (300):
ACHE, ACRV1, ADAM18, ADAM20, ADAM22, ADAMTS1, ADAMTS20, ADAMTS8, ADCY10, ADRA1A, ADRB1, AKAP8, ASAP2, ATG10, ATP8B3, ATXN1, AUNIP, AZI2, BCAR3, BCAS2, BCL9, BFSP1, BOK, BTN2A1, C1D,
C1orf105, C1orf21, C2orf68, C3orf36, CABP5, CARM1, CASP5, CASR, CCDC106, CCDC33, CCDC70, CCDC85B, CCL19, CCZ1, CD6, CDC25B, CDHR1, CERNA1, CIAPIN1, CMKLR2, CNDP2, CNGB3, CNOT1, CNTN2, COIL,
COPS8, CREM, CRYGA, CSRP1, CTSC, CYLC1, CYP26A1, CYP2A7, CYP2C19, CYP4F12, DAPP1, DDR1, DDX47, DDX52, DIP2A, DNA2, DNAJC8, DRD3, DTYMK, DUSP4, EMILIN1, EPHA5, ERBB3, ERC2, EVX1,
EXOG, EYA3, F2RL3, FAM182B, FASLG, FBP2, FBXO24, FBXO40, FEM1C, FGF16, FN3K, FOXB1, FOXE3, FOXF2, FOXI1, FOXL1, FOXM1, FOXN1, FSCN2, GAP43, GDAP1L1, GPR31, GRIK4, GRIN2B, GRIP1,
H2AX, HGFAC, HNRNPL, HOXA2, HOXB8, HS3ST3B1, HTR3B, IER3, IFNA1, IFNA16, IFNG, IGH, IGHMBP2, IL17A, IL23A, IL3, IL36A, JAK3, KCNQ1DN, KCNV1, KIF21B, KIF24, KIR2DL2, KIR2DS2, KLHL20,
KLRF1, KRT32, KRTAP1-3, KRTAP4-7, KRTAP9-9, LDHAL6B, LENEP, LGALS9, LILRB1, LILRP2, LINC00837, LIPF, LOC100128640, LOC100294145, LOC145678, LOC1720, LOC57399, LOC646934, LOC729799, LOC730227, LPAL2, LRRC23, LY9, MAP1B, MAP4K3,
MATN1, MED27, MELTF, METTL13, MKLN1, MMP27, MOB1A, MOG, MRPL20, MST1R, MTMR6, MTMR7, MTRF1L, MUSK, MYF6, MYL10, MYL5, MYO5A, MYOC, MYOZ1, NACA2, NDP, NEUROD4, NEUROD6, NMUR1,
NPAS1, NPC1L1, NPR2, NR6A1, NSFL1C, NT5E, NTSR1, OCLN, OCM2, OR10C1, OR2B6, OR2F2, OR2H2, OR2J3, OR52A1, PAPSS1, PARP1, PART1, PCDH11X, PCDHGB6, PCSK2, PDE4D, PGK1, PHF24, PHLPP2,
PIAS1, PIP4K2A, PMF1, POLR3K, POP1, POU6F1, PPM1B, PPP2CB, PRAMEF11, PRKD1, PROS1, PRPF4, PRR4, PRRG2, PSMC1, PTPN14, PTPN22, PVT1, RAB3B, RABL6, RAD21L1, RANBP17, RAVER2, RBM12B-AS1, RGR,
RHBDD3, RHOF, RNF41, RPLP1, RPS15, RS1, RSPH6A, SAP30L-AS1, SBNO1, SCG2, SCLY, SDF4, SEC14L4, SERGEF, SH3BP1, SLC13A3, SLC22A13, SLC22A6, SLC25A31, SLC26A10P, SLC4A7, SLC5A2, SLC5A4, SLC6A5, SMAD6,
SMOX, SOCS3, SP3P, SPART, SPICE1, SPRY2, SUOX, SUPT3H, SUSD5, TACC1, TBX4, TCL6, TEDC2, TFEB, TFIP11, TH, THRAP3, TIPRL, TMEM238L, TMEM74B, TNP2, TPM3, TPMT, TPO, TRD,
TRPM6, TRPM8, TSFM, TSPY1, UBE3A, UBQLN4, UCHL5, ULK4, UNC93A, UQCR10, USP19, USP29, USP9Y, VDAC3, VENTXP1, VGLL4, VHL, VIP, VPS4A, WHRN, WNT10B, YJU2B, ZNF157, ZNF180, ZNF41
